GPR55 knockdown 96h PC3
Homo sapiens, Enrichr library L1000 Kinase and GPCR Perturbations

Set type: genes differentially expressed after knockdown, knockout, mutation or overexpression of the named gene
Resource: https://clue.io/

Up-regulated or higher (300):
AAMP, ABCD1, ABRAXAS2, ACOX3, ACR, ACTR2, ADAMTS7, ADAMTS9, ADGRG3, ADPRH, AGPAT2, ALOX12B, ANKHD1, ANTXR1, APBA3, ARFIP2, ARFRP1, ARL4D, ARMCX2, ARR3, ARVCF, ATP10A, ATP1A3, ATXN7, B9D2,
BAZ1B, BBX, BRF1, BRSK2, BSDC1, BTRC, C11orf16, C1RL, C22orf31, CACNA1I, CALCOCO1, CASP2, CASZ1, CBARP, CBL, CCDC82, CCDC9, CCNG1, CDH15, CDH22, CDK13, CDKN1A, CES1P1, CHIA, CIC,
CLEC16A, CLTB, CRKL, CROCCP3, CSDC2, CSNK1A1, CSNK1G1, CSPP1, CTDSP1, CXCR1, CXXC1, CYP11A1, CYP21A2, CYTH2, CYTH4, DAPK3, DAZAP1, DDIT4, DLGAP2, DMP1, DNAAF11, DNAJB12, DRC4, DRD2, DRD4,
DUSP4, DUX4L8, EGFR, EIF4H, ELOVL5, EML3, ENTPD3, ENTPD4, EPN1, ERBB3, ESRRA, ESS2, EXTL1, FANCE, FANCL, FBXL18, FBXL6, FBXW11, FCAR, FOXN3, FSTL3, G3BP1, GABRD, GATA2, GCK,
GFRA2, GHRH, GIGYF2, GIPC2, GMEB2, GMPPA, GNL1, GNRH2, GPR6, GRK2, H2AC13, H2BC10, H2BC9, HERC2P3, HNRNPU, HNRNPUL2, HOXC13, HOXC8, HRH3, HTR1A, IGKV1-5, IMMT, IRF3, KANSL3, KAZN,
KCNA2, KCNJ9, KCNMB2, KCNQ2, KDELR1, KIF17, KIR2DL3, KIR2DL4, KLF10, KLHL9, KRT19P2, KRT38, KRT84, LAPTM4A, LDLR, LDLRAD4, LIMK1, LINC00574, LMF2, LOC100505870, LOC440792, LOC730227, LYPLA2P1, MAP2K7, MAP7D1,
MARCO, MASP2, MAST1, MAX, MC1R, MEF2D, MELK, MTA2, MTF1, MUC1, MYCT1, MYL7, N4BP1, NBEAL2, NBR2, NCOA3, NCR2, NECTIN1, NFATC4, NFKB2, NIPA2, NOCT, NPPB, NSD3, NUMA1,
NYX, OR1G1, OSBPL2, OSBPL7, PABPC3, PDE1C, PDGFA, PFKL, PIK3C2B, PIP4K2B, PITPNM1, PLA2G6, PLLP, PLPP2, POU2F2, PRDM8, PRLH, PRR5, PRRC2A, PRRC2B, PSMB4, PVT1, R3HDM1, RAB23, RAB35,
RAC1, RALGDS, RARA, RBM41, RCC1, RFX1, RHBDF1, RIPK1, RNF122, RNF126P1, RNF25, RORB, RPL7A, RPS9, RRBP1, RSPH6A, RTF1, RUNX1, RUNX2, SAFB, SAMD4B, SART3, SBNO2, SCAMP4, SCAND2P,
SERPINB8, SGPL1, SGSM2, SH3BP5, SH3PXD2A, SIAH1, SIGLEC5, SIGLEC6, SIK3, SLC11A2, SLC15A2, SLC16A8, SLC26A1, SLC38A7, SLC52A2, SLC6A9, SLC8B1, SNAI1, SPIDR, SPMAP2, SPP1, SPTBN5, ST6GALNAC2, SYMPK, TADA3,
TAF6L, TAOK2, TAPT1, TBX19, TCF12, THRAP3, TLL2, TMED9, TMEM164, TMEM87A, TMPRSS6, TNFSF11, TNFSF14, TNNT2, TOM1L2, TP53, TRADD, TRAF3, TRIM25, TRIM26, TRIM31, TRIOBP, TSPAN13, TTF1, TTLL5,
TTPAL, TUBA4B, TUBGCP2, TXN, UBE3A, UBXN1, VPS13D, VPS33A, VPS35, VPS53, VWA7, WDR45B, WWP2, YKT6, YTHDC1, ZBTB17, ZER1, ZFAND5, ZNF282, ZNF304, ZNF335, ZNF419, ZNF428, ZNF562, ZNF7

Down-regulated or lower (300):
ACAP2 AGA RPL23 KLF1 TFAM ENOPH1 LY6G6E DEGS1 PKDREJ SOX13 TMLHE GP2 HMGA1 TIMM9 ADAMTS20 ALG13 TSFM PDE6B METTL2B HCN4 PGP DDI2 LAIR2 RPS6 CAPN7
DHODH MTERF1 AGFG1 PSG1 RHAG NSFL1C CYLC1 TAF1A SRM GTF2F2 DCTPP1 ZNF706 PRDM5 HIGD2A TMEM184C ADGRB3 MCM10 CRYBB1 PAX3 ICE2 SCLY GP5 CT62 ADAM2 PDX1
ROPN1B ZFYVE21 LBR CENPM CLDN6 BNIP1 SCRN1 ZNF767P MIF VWA8 CARTPT COPS8 MORC1 ARHGAP11A IFNA10 TMED5 MYOZ3 LOC100129250 ODF1 ERCC8 MEOX1 HSF2BP RAP1GAP2 DPYSL3 FGF22
HPN TMEM242 HEMK1 PDCD5 MPL MIS12 MSR1 MYNN CDK1 GOLGB1 NUDT6 PITX2 SLC35A1 THAP10 USH2A CSTF1 SLC66A1 RPS3A GYPE ITGAE RWDD2A SNRPB2 GFRA3 PSMC1 EPN2
MAN2C1 CPLX2 SETDB1 SOCS2 PSMB5 SIRT5 GALK2 PMS2P3 ZFP64 PTDSS2 EEF1B2 ZSCAN12 PPP2R5A CPA2 CD207 RABGGTB LHPP TDRD1 SMIM8 SDHB ALK BAD RHOT1 INSL4 RPL13
ABCA4 FBXO22 TTC27 TOMM70 METTL3 GPR18 MTMR6 CHTOP HTR1F SKIC3 BLVRA CCNB2 FHL2 CRYGA DUS4L C1orf35 TXNRD1 SMARCE1 GSTCD SLC2A6 RIPK2 NEFM POLR2I WSCD1 RAD51D
EXOC6B COLEC10 NUDT18 CRYBB2P1 APPBP2 MYH2 CDC20 TRIO PSMC2 H4C11 RAD51AP1 TIMM22 PDE6D DELE1 LSM3 CUTC GPATCH4 AKIRIN2-AS1 DGCR6L HADH TERT GRIK2 SLC8A1 HTR2C ANKS1B
SLC5A4 GTF2A2 TEX13A LAS1L VPS28 HBBP1 UBR4 TDRD3 CCNB1 MTOR AP4S1 PGAP6 RRAGB PODXL2 HTR1E RECQL CTSL KIF2C COX10 KPNA2 MRPS16 GNAT1 LOC100272228 LSM12 EIF1AX
SNAPC5 RPL34 ZBTB14 ASB9 MRPL48 MYH13 KCTD9 NIPSNAP1 CCDC86 LCP2 MYO19 CACNB2 RIOK2 SIL1 DYRK4 GINS3 RAB40A TSPAN4 CASS4 ZPBP EEF2KMT MRTO4 PIN1 DAP F2RL2
GCAT S100B E2F6 PLA2G12A AMPD2 WASHC5 SLC28A2 PHLPP2 TAF9 APOO AHCYL1 OPA1 RNASEH2A BLZF1 TSHR SUZ12 KPNA3 ZNF35 PRDM9 PHKB SERPINB10 LRP8 NUBPL MIP SNTB2
KRT37 BTBD7 PLCE1 PRPF31 NLGN1 BACE2 CKM MYO3A P2RX6 CHD2 ADARB1 LOC81691 GPR27 TTI2 PTPN3 NMUR1 WARS2 PPAT EXOG NKAPD1 WDR41 TSSK2 MRPS7 TCERG1 CCDC33
XRCC3 FKBP5 STMN1 MAN1A2 CD40 TRMT1 MAP2K6 KCTD7 CDK4 ZWINT RPN1 TUBB1 ITGB5 NUP88 PF4V1 MIEF1 SMAD4 CAMKMT NDUFB7 TSR3 CLEC4E ACRV1 ANKRD46 PRM1 MSH6
